# CPC006 NOMO1 6H-curcumin-48.0

Organism: Homo sapiens
Source: Enrichr library LINCS L1000 Chem Pert
Set type: genes differentially expressed after treatment with a drug or compound
Resource: https://clue.io/

Up-regulated or higher (92):
TM9SF1, CCDC86, ACOX1, TF, EI24, PATJ, AKAP8L, MEIS3P1, ARIH1, TIMP3, HSPG2, PPFIBP2, KIAA0509, MEAK7, CLU, ENSA, IGHM, RENBP, HUS1, NPHP4, ISYNA1, MT1G, CEP68, AKAP13, P2RY2,
ID4, PRPF40A, HAX1, HUNK, TCF12, PRR14, PDE4DIP, KCNK5, PTK2B, PHGDH, ATP5MJ, TCP10L3, ZNF10, COX7A2, DTX2, DICER1, CALHM2, RTN3, NPHS1, MOG, ADAMTS13, HSP90B1, BRD3OS, KRT19P2, IER3IP1,
INF2, ZNF586, COX7B, PPIB, LDOC1, PTMA, ATXN2L, NCR3, MTMR7, AGER, PPIA, COPZ1, MAP2K2, CD93, FOXC2, CTNNAL1, CACNA1I, CALY, NRIP3, NREP, DDX28, LMO4, IFNW1, TBX10, ZFAND5,
NBR1, GJB3, DMWD, ARFGAP1, IQCH, MIA2, PPP6R1, FOXM1, HNRNPA3, PRPSAP2, SYNRG, IL17RC, H2BC8, FERMT2, TBC1D1, HOMER2, MARS1

Down-regulated or lower (71):
ABHD2 ACAT1 ADRB3 AQP1 ATF6 ATXN7L1 BCR BMP3 BPIFA1 BUB1 CADM4 CCDC33 CCDC40 CCDC81 CD59 CENPE CEP83 CHD3 CHMP6 CHRNG CNTLN CPSF1 CYP2A7 DAG1 DDX3X
DFFB DKK3 DNAJB1 EFCAB14 EPHX2 ERG28 EXOC3 FAM163A FAM222B FBXW7 FRMD4B GABRA4 GATA2 GATA3 GZMB HCG4B HDAC6 HNRNPH2 HROB HSD17B11 ICAM3 IER3 IFNA2 IKBKE INHBA
LINC00574 LPAR2 MAGEB2 MISP NALF2 PSMD2 QTGAL RAI14 RIPPLY3 SCP2 SESN1 SLC35F6 SMNDC1 SQOR TRIM23 TRMO TSPAN6 TXNL4B WASF3 ZNF821 ZNF862
